# Atazanavir (sulfate)_CFPAC-1

Organism: Homo sapiens
Source: Harmonizome dataset Tahoe Therapeutics Tahoe 100M Perturbation Atlas
Set type: drug perturbation
Association: gene-drug perturbation associations by differential expression of gene following drug perturbation
Measurement: gene expression by RNA-seq

Atazanavir (sulfate) perturbation in CFPAC-1 cell line (Tahoe Therapeutics)

Increased expression (100):
LAMB3, IGFBP3, MYH9, ERO1A, SAMD4A, EIF1, LAMC2, MCL1, UBC, SPAG9, NDRG1, CTNND1, APP, F3, SPTBN1, ITGA2, AKAP13, P4HA1, FHIP1A, FLNB, B2M, ASPH, AKAP12, KANSL1, FNDC3B,
TMSB4X, RCOR1, DTNA, ACTG1, ITGB1, BACE2, ESYT2, APLP2, PGK1, SLC5A3, PLAU, VMP1, PPP1R15A, SMAD3, LMO7, ARHGAP5, ERRFI1, EZR, PATJ, HNRNPA1, TNIP1, DYNC1H1, OPTN, MAP4K4, NPEPPS,
PHF3, MACF1, APOL1, DOCK5, RBM39, HNRNPU, PFKFB3, PRPF38B, HELZ, ADAM9, MCU, CLTC, TTC3, ITPRID2, MYO5B, PRRC2C, IGF2BP2, PICALM, PTPN12, WAC, LDHA, CCNY, HOOK2, PTMA, CTNNA1,
EIF4A2, SYNE2, MYO1E, KDM2A, KTN1, CD2AP, SYNRG, KMT2C, DSCAM, MICU1, HNRNPDL, INSIG2, RAPGEF2, WIPF2, IQGAP1, SFTPA2, UBE2H, BTAF1, PLEC, RIOK3, ABI1, CDC42, PABPC1, MINDY2, KLF5

Decreased expression (100):
- GAPDH (glyceraldehyde-3-phosphate dehydrogenase)
- TMSB10 (thymosin beta 10)
- FTH1 (ferritin heavy chain 1)
- HSPA5 (heat shock protein family A (Hsp70) member 5)
- FTL (ferritin light chain)
- MMP7 (matrix metallopeptidase 7)
- IFI27 (interferon alpha inducible protein 27)
- MT1X (metallothionein 1X)
- RPLP1 (ribosomal protein lateral stalk subunit P1)
- NAMPT (nicotinamide phosphoribosyltransferase)
- RPL35A (ribosomal protein L35a)
- COXFA4L3 (cytochrome c oxidase associated subunit FA4L3)
- ISG15 (ISG15 ubiquitin like modifier)
- MT2A (metallothionein 2A)
- IFITM3 (interferon induced transmembrane protein 3)
- KRT19 (keratin 19)
- SEMA4B (semaphorin 4B)
- PARP14 (poly(ADP-ribose) polymerase family member 14)
- LCN2 (lipocalin 2)
- PCDH7 (protocadherin 7)
- POTEF (POTE ankyrin domain family member F)
- PDIA3 (protein disulfide isomerase family A member 3)
- DCBLD2 (discoidin, CUB and LCCL domain containing 2)
- IFITM1 (interferon induced transmembrane protein 1)
- RPS24 (ribosomal protein S24)
- RNF213 (ring finger protein 213)
- RPS6 (ribosomal protein S6)
- MX2 (MX dynamin like GTPase 2)
- VIM (vimentin)
- STAT1 (signal transducer and activator of transcription 1)
- RPS19 (ribosomal protein S19)
- IFI6 (interferon alpha inducible protein 6)
- HSP90AA1 (heat shock protein 90 alpha family class A member 1)
- TMEM123 (transmembrane protein 123)
- NFE2L2 (NFE2 like bZIP transcription factor 2)
- IFI16 (interferon gamma inducible protein 16)
- LOC112694756 (uncharaterized LOC112694756)
- NRG3 (neuregulin 3)
- RPS29 (ribosomal protein S29)
- SERPINA1 (serpin family A member 1)
- BICC1 (BicC family RNA binding protein 1)
- MX1 (MX dynamin like GTPase 1)
- RPS8 (ribosomal protein S8)
- TSC22D2 (TSC22 domain family member 2)
- RPL19 (ribosomal protein L19)
- IFIT3 (interferon induced protein with tetratricopeptide repeats 3)
- USP3 (ubiquitin specific peptidase 3)
- PDE4D (phosphodiesterase 4D)
- EFNA5 (ephrin A5)
- HMGB1 (high mobility group box 1)
- ENO1 (enolase 1)
- HSP90B1 (heat shock protein 90 beta family member 1)
- YBX1 (Y-box binding protein 1)
- RPL12 (ribosomal protein L12)
- NALF1 (NALCN channel auxiliary factor 1)
- MUC4 (mucin 4, cell surface associated)
- SLC4A4 (solute carrier family 4 member 4)
- RPL23 (ribosomal protein L23)
- RPS21 (ribosomal protein S21)
- NHS (NHS actin remodeling regulator)
- CD74 (CD74 molecule)
- RIGI (RNA sensor RIG-I)
- ATP1B1 (ATPase Na+/K+ transporting subunit beta 1)
- RPLP0 (ribosomal protein lateral stalk subunit P0)
- S100A9 (S100 calcium binding protein A9)
- IER3 (immediate early response 3)
- OSMR (oncostatin M receptor)
- RPS14 (ribosomal protein S14)
- GLIS3 (GLIS family zinc finger 3)
- RPS23 (ribosomal protein S23)
- SLC7A11 (solute carrier family 7 member 11)
- RPL35 (ribosomal protein L35)
- LAP3 (leucine aminopeptidase 3)
- PMP22 (peripheral myelin protein 22)
- EGR1 (early growth response 1)
- YWHAB (tyrosine 3-monooxygenase/tryptophan 5-monooxygenase activation protein beta)
- MARCKS (myristoylated alanine rich protein kinase C substrate)
- GARS1 (glycyl-tRNA synthetase 1)
- RPS5 (ribosomal protein S5)
- TMEM263 (transmembrane protein 263)
- GSTP1 (glutathione S-transferase pi 1)
- RSAD2 (radical S-adenosyl methionine domain containing 2)
- LY6E (lymphocyte antigen 6 family member E)
- ZFP36L1 (ZFP36 like 1 zinc finger CCCH-type)
- IFIT2 (interferon induced protein with tetratricopeptide repeats 2)
- ANKRD1 (ankyrin repeat domain 1)
- IRF2BP2 (interferon regulatory factor 2 binding protein 2)
- PDIA6 (protein disulfide isomerase family A member 6)
- SAMD9L (sterile alpha motif domain containing 9 like)
- ARHGAP26 (Rho GTPase activating protein 26)
- S100A10 (S100 calcium binding protein A10)
- DDX60 (DExD/H-box helicase 60)
- NNMT (nicotinamide N-methyltransferase)
- RPS25 (ribosomal protein S25)
- PFN1 (profilin 1)
- RPS11 (ribosomal protein S11)
- HSPD1 (heat shock protein family D (Hsp60) member 1)
- CXCL3 (C-X-C motif chemokine ligand 3)
- RPL37A (ribosomal protein L37a)
- FOSL1 (FOS like 1, AP-1 transcription factor subunit)
